# Genes Changed In HDACi 4B Treated Vs Untreated Healthy Donor Blood Cells GSE30933

Organism: Mus musculus
Source: Enrichr library HDSigDB Mouse 2021
Set type: gene signatures collected for Huntington's disease research
Resource: https://www.hdinhd.org/

Genes (1163):
Stt3a, Rbm17, Mib2, Rab3il1, Psmg1, Rem2, Rbm4b, Map3k7cl, Ap1b1, Mrps35, Vipr1, Ly9, Hcfc1r1, Dgkd, B4galnt4, Trim46, Rimklb, Ttc3, Ints2, Them6, Chmp3, Qpct, Cited4, Ppp1r16b, Jarid2,
Ntng2, Fbln5, Zmynd11, Ss18l1, Arpin, Kir3dl1, Cyp2r1, Phf20, Cds1, Rab11fip5, Rgs16, Dok4, Pou2f1, Sh2d1a, Mrpl43, Gypc, Clip3, Sapcd2, Mt3, Heatr1, Ypel1, Slc16a10, Cyp1b1, Cpeb3, Gprasp2,
Mfge8, Aldh6a1, Lpin1, Rybp, Mlst8, Erp27, Pacsin3, Gpat3, Cdc42ep4, Ypel4, Iqck, Rab2a, Sel1l3, Cd70, Gpr84, Pde5a, Btk, Lgals9, Lrmda, Pcsk5, Myom1, Dll3, Slc17a7, Fam199x, Nrros,
Hmox1, Lxn, Pkn3, Pcbd1, Ovgp1, Fuca2, Tango2, Spast, Tmem144, Axin2, Foxo4, Nans, Tor3a, Susd3, Gng8, Glul, Krt75, Bag6, Osbpl11, Wdr33, Prxl2a, Enpp4, Pros1, Layn, Trak1,
Tubb4b, Ufc1, Wnt1, Lrig1, Map4k2, Tuft1, Desi1, Aco2, Fgd2, Camk2n1, Itgb7, Smad3, Pttg1, Nfe2, Dimt1, Creld2, Steap3, Ptk2, Lpar6, Cyp1a1, Grpel2, Sgpl1, Echdc2, Snrk, Emc1,
Card19, Bicdl1, Rala, Mtarc1, Adora3, Nsdhl, Gimap6, Sytl2, Kpna2, Lzts3, Rnh1, Isyna1, Clec5a, Pcsk1n, Cnpy4, Foxo1, Mex3b, Caprin2, Hspa4, Nudcd2, Lst1, Pgm2l1, Mapre3, Rtp4, Gprin3,
Tent5c, Peli2, Qtrt2, Myadm, Snx8, Septin6, Bloc1s5, Capn12, Spry1, Zfp36, Myo1g, Tlr1, Tor4a, Polr3f, Cgn, Grin3b, Sidt2, Trpc1, Spata13, Otud5, Elapor2, Me2, Slc35f6, Asprv1, Tnnt1,
Fmnl2, Cdk6, N4bp2l2, Tmem236, Man2a2, Rpl37rt, Sec22c, Sec62, Hsph1, Hyou1, Tbc1d15, Ndfip2, Nrbp2, Odad3, Adrb2, Hamp2, Mpdu1, Tshz2, Arid3b, Asap3, Btg2, Lactb, Cklf, Slc25a13, Irak1,
Wdr54, Slc48a1, Slc4a8, Rims3, Morc4, Phyh, Fermt3, Ctsk, Foxd2, Togaram1, Hip1r, Apbb3, Atl3, Il16, Txndc15, Fgf9, Wnt10b, Guf1, Naga, Sp100, Gtf2b, Olr1, Timd4, Tmem44, Rab24,
Pou4f1, Adamtsl5, Pfkfb4, Spcs2, Radx, Pgbd1, Chmp2a, Dhrsx, Msto1, Hspa2, Glipr2, Atp2b4, Cct6a, Herc6, Ubqlnl, Tmem71, Slc43a1, Ckb, Ift25, Clybl, Ccdc112, Cldn7, Itpa, Gnb4, Gprasp3,
Ier5, Dusp14, Cela1, Srm, Lsm6, Pir, Nr1h3, Caly, Ptrhd1, Sucnr1, Polr1c, Cpne8, Mturn, Fkbp2, Abca7, Tbl1x, Nudt10, Foxc1, Atp6v1e2, Ppfia3, Yif1b, Plxdc1, Rfx2, Gamt, Ttc39c,
Itm2c, Srek1, Tafa1, Mphosph6, Spsb1, Trip10, F2rl1, Atp6v1f, Resf1, Il12rb1, Acy1, Rexo5, Nosip, Slc25a23, Mapk8ip3, Lypd3, Nagpa, Eif1ax, Tead2, Ephb6, Ganab, Stx1a, Neu1, Fancd2, Emc7,
Fbxl15, Ltbp4, Irf6, Ring1, Nxt2, Cnfn, Golgb1, Ccnb1ip1, Plk4, Pias3, Paqr8, Zdhhc11, Prg2, Cpsf2, Smim12, Cmtm8, Tapbpl, Spryd4, Rhno1, Cyp2u1, Fhl1, Ccdc43, Ankmy2, Hk3, Speg,
Rgs2, Arhgap18, Ocel1, Gtf3c6, Dock7, Tmie, Tmem14a, Myo5a, Kmo, Zmym2, Ppp1r12a, Fyn, Aldoc, Mrto4, Fam181b, Adi1, Ppil3, Fez2, Slc33a1, Mrpl15, Rpn1, Garre1, Atp23, Adarb1, Ppp4r4,
Metrn, Lrg1, Map3k20, Med8, Pdia6, Hoxb7, Il4, Spag7, Slc35b1, Smc1a, Fam8a1, Sema4d, Cyfip2, Itga3, Gpr34, Rad51ap1, Fyco1, Nt5m, Rps21, Arpc3, Clic6, Cutc, Commd10, Cox14, Ctif,
AW551984, Robo3, Ebna1bp2, Amot, Samd1, Dixdc1, Cep70, Chchd3, Rbm33, Plekhb1, Sgk3, Sirpa, Fhod1, Pes1, Dhrs1, Ano8, Crip1, Ell2, Mrpl54, Rabac1, Epc1, S1pr1, Gpr18, Fbxl16, Hes6,
Fam117b, Zdhhc9, Slc44a1, Bspry, Klrg1, Plekha5, Zcwpw1, Prrt3, Lancl2, Elovl1, Syt11, Gpr137, Gpc2, H2bc6, Eif4e2, Arhgap32, Pfkm, Dnaja4, Svil, Scarb1, Efna1, Pfn2, Tecr, Adgrl1, Tob1,
Abca3, Mrps21, Myh10, Ier3ip1, Dnajc12, Prg4, Icos, Marcksl1, Trappc2b, Abcg1, Ibtk, Tuba1c, Atf5, Cd163, Sfxn4, Pbp2, Cast, Csnk1e, Osgin1, Clta, Esr1, Rpn2, Ecrg4, Relb, Kcnj5,
Gnl1, Cd5, Pigw, Ttc21a, Zdhhc19, Lrrc1, Dctn4, Cdc7, Nrm, Dnhd1, Akap8l, Tmem9, Upk1a, Patj, Blnk, Slc1a3, Gfi1, Grin3a, Nt5dc2, Etnk1, Ergic2, Zfyve16, Sema4f, Slc2a9, Cpt1c,
Prpf38a, Pask, Dhrs13, Micos13, Nras, Mapk3, Gcat, B4galt4, Rab3c, Bcorl1, Gstm2, Gask1b, Gipc1, Rfx7, Cyp1a2, Fam184a, Gzma, Myo1c, Trpv2, Mpzl2, Crygs, Tshz3, Hoxc4, Snap23, Fam98a,
Ift74, Rps6ka5, Pepd, Ddit4, Cr2, Vti1b, Prr7, Arhgef10, Ralgps1, Sf1, Nipal3, Ccnyl1, Hvcn1, Pomgnt2, Stx7, Crip2, Elovl4, Dbn1, Fbxo2, Kifc2, Prune1, Ctla4, Bnipl, Lmbr1l, Ncapd2,
Adamts4, Parvb, Stard3nl, Tiparp, Zfp2, Cst6, Prrt2, Pex10, Samd14, Prkcq, Thoc6, Tcea3, Depp1, Dll1, Cdca7l, Acacb, Rpp25, Cacna1f, Phf13, Stpg1, Efhd1, Ablim2, Sytl3, Serpinh1, Icam2,
Id2, Klf12, Sfpq, Plod1, Hdac7, Dld, Gadd45g, Ap3m2, Ankhd1, Tspyl2, Cbr3, Anxa1, Efemp2, Cldn12, Pwwp3a, Dbndd1, Myo7a, Nme4, Angptl6, Rrp9, Msmo1, Ppp1r13l, Trib2, Rnaseh2b, Lilra5,
Rapgef3, Nabp1, Anxa4, Scarf2, Fam174a, Pmch, Atl1, Rai1, Dyrk3, Mast4, H2bc14, Fzd3, Fxyd1, Rtca, Fam162a, Myl6b, Tmem268, Phactr1, Maoa, Ier3, Armcx2, Pgls, Galr2, Septin4, Ildr1,
Ednrb, Tmem169, Alyreffm7, Adprm, Hsd17b6, Ddah2, Ccl2, Tnfsf13, Itk, Rbm3, Slc29a3, St8sia1, Cfap36, Serpine2, Gls, Rasgrp3, Tmem26, Nckap1, Col18a1, Ccnl2, Tlcd3b, Endog, Arsb, Gpr171, Pdia4,
Jsrp1, Capn1, Sting1, Dchs1, Sgce, Tmem45b, Plpp3, Dnajb2, Tubg2, Crbn, Foxa3, Entpd1, Nrtn, Rbms2, Armc6, Tuba1a, Mkks, Naaa, Rras, Hook2, Gdpd5, Hat1, Ak3, A2m, Tspan7,
Trnp1, Tmem52b, Mllt11, Iqcg, Crtap, Ang6, Ppp1r35, Marco, Slc22a17, Sarm1, Fbxo6, Idh2, Rbm28, Ahsa1, Mad2l2, Tmem192, Gatad2b, Adamts6, Mgmt, Ythdc1, Nupr1, Rec8, Dpp3, Klhl3, Smarcb1,
Fam216a, Cep95, Hcfc1, Ccdc14, Ctso, Bex3, Chd9, Apba2, Mak16, Rai2, Gmcl1, Gna11, Rcor3, Stab1, Arg2, F5, Card10, Dmac2l, Icam4, Atp6v0c, Bet1l, Snai3, Rapgef6, Tpcn2, Slc2a8,
Ralb, Atp1b3, Slc29a2, Fxyd7, Polr3gl, Hps1, Dlat, Mmp25, Tspan5, Piwil2, Frmd3, Tubb3, Sirt4, Snrpn, Cxcr6, Phpt1, Strada, Rwdd2a, Tubb4a, Cnn3, Ppp1r13b, Tm4sf19, Ubald2, Chp1, Cbx2,
Sec13, Ankrd55, Adck1, Mtrex, Begain, Chchd4, Mapk13, Banf1, Pdzd4, Dock9, Rrp12, Zscan18, Reck, Gtf2h1, Cbx7, Clec12a, Dnpep, Rock1, Ubtd1, Syncrip, Acp6, Pygo2, Slc35a1, Acox1, Tubb2b,
Mrps7, Vrk2, Colec12, Tspan2, Spats2l, Rell2, Ndufb10, Ap4b1, Smarcd3, Gspt2, Il1a, Comt, Ppid, Shisa2, Zbtb21, Nphp3, Ankdd1a, Gimap8, Apobr, Dock3, Actr3, Prxl2c, Txnl1, Camta1, Tmem106c,
Cfp, Cyrib, Arap3, Ctns, Ddt, Gpx3, Tmem243, Rundc3a, Slc26a6, Susd1, L3mbtl3, Cdk2, Psmd14, Tbc1d31, Tcea2, Atp6v0e2, Rnf157, Nqo1, Tspan9, Vcl, Zbtb3, Aven, Phldb1, Stat4, Eif4a2,
Scimp, Txndc17, Ypel2, Nrgn, Tnfsf10, Pold4, Trim47, Sall2, Tbc1d20, Tmem145, Rassf7, Hapln4, Scnn1a, Trim7, Cdc50b, Ccna1, Kdm3a, Plekhh2, Fgfrl1, Sdhc, Nipsnap3b, Eno2, Slc38a6, Bcl6, Os9,
Man2b2, Erbb3, Atg7, Pbrm1, Tmem59l, Slc22a23, Dus3l, Coprs, Tedc1, Alg8, Mcoln1, Pth2, Pfkp, Eif2b3, Jag2, Ccnd2, Rbm47, Sec23b, Podxl2, Pmf1, Epha1, H2bc15, P3h4, Asns, Pilrb2,
Frmd6, Flywch1, Gmppb, Rundc3b, Blvrb, Parpbp, Uqcrc2, Gls2, Adgra2, Mst1, Slc25a29, Rnase4, Ablim1, Icam1, Wsb2, Atp6v1h, Cpt1b, Alg14, Pik3ap1, Scamp5, Slc16a11, Cfap46, Tcfl5, Susd4, Psen2,
Habp4, Alk, Wsb1, Mxra7, Card6, Faap20, F12, Flot1, Evl, Lratd2, Gchfr, Hpcal4, Selenom, Cetn2, Plcg1, Npas1, Cubn, Slc25a37, Stag3, Actrt3, Ccdc66, Mmrn1, Rasal1, Urb2, Myo1d,
Hddc3, Cdc42ep5, Il18r1, Cd4, Capg, Vps9d1, Hdgf, Fsd1, Cxxc5, Nlrp12, Wdr59, Mpzl1, Spcs3, Afg3l2, Tcp1, Kif1a, Shld2, Ank3, Lef1, Plac8, Fzd1, Rarres1, Me1, Errfi1, Dnm1l,
Enc1, Cavin1, Tjp3, Canx, Tuba1b, Coq10a, Rnf167, Fez1, Krt73, Sh3bgrl2, Dlk2, Adap1, Sit1, Rnasel, Cd164, Slamf6, Dnph1, Kat6a, Prdm8, Fbxo32, H2bc12, Il27ra, Klhdc1, Entpd4, Hnrnpdl,
Cyren, Cyc1, Kiss1r, Cxcl12, Galnt1, Lrrc20, Fcho2, Bckdha, Rftn1, Pcgf2, Rcn1, Sulf2, Myom2, Gstp1, Wtap, Rab3ip, Pus3, Chst7, Zdhhc24, P3h3, Reep5, Vamp1, Mlec, Septin3, Spink2,
Tpst1, Nipsnap2, Cers2, Ap5s1, Rhoc, Tnk2, Gpatch4, Nrsn2, Zranb1, Elapor1, Mamld1, Laptm4b, Kcnk13, Abhd8, Tnfsf4, Lrrc56, Vps50, Camk1d, Gal3st4, Parvg, Bag3, Fbn2, Idi1-ps1, Nod2, Slc38a7,
Ipo7, Atg16l2, Tubgcp3, Csrnp1, Odc1, Golga7b, Dsc2, Atp2a2, Nectin3, Wdr12, Lrrk1, Hsp90b1, Lama5, Pcnx2, Fermt2, Ttc27, Il18rap, Rara, Acta2, Tm7sf2, Slc1a5, Tsen54, Sv2a, Mydgf, Rbm7,
Trpv4, Ahdc1, Nmrk1, Adcy4, Slc29a1, Ptch1, Bricd5, Snx1, Plxnb1, Gabbr1, Defa31, Syngr1, Xpnpep2, Gbe1, Rexo2, Cd84, Slc6a6, Gse1, Slc39a11, Dennd2c, Baiap2l1, Mgll, Mrgbp, H2az1, Farp1,
Nmb, Trim9, Pgap3, Rasa3, Stard10, Tmub1, Fhl3, Dhdh, Prkaa1, Plpp5, Zfp90, Rnf24, Sox8, Acp2, Folr2, Fuom, Skap1, Dnajc3, Fance, Cxadr, Pnma2, Nkd2, Eef1a2, Coq2, Tubb2a,
Pak1ip1, Hecw2, Rnf144a, Sox12, Itgb1bp2, Ntn5, Rtn2, Atp1b2, Col9a2, Clk1, Cntnap1, Cd96, Rfc4, Spon1, Tmcc2, Coro6, Amz2, Stk17b, Slc2a3, Cdkn2c, Sqstm1, H2bc21, Clhc1, Mcts1, Mesp1,
Fgf11, Snrpc, Mtmr11, Eef2kmt, Plcl2, Sparc, Lrfn4, Plod3, Cct3, Rnft2, Fdxr, Fads3, Fxyd2, Serpini1, Lmnb1, Tnfrsf10b, Ube4b, Col6a3, Sumf2, Bmp2k, Tex14, Sp140, Cep68, Slc45a3, Nrp1,
Extl2, Ywhag, Pccb, Capn5, Strbp, Gosr2, Ctnnal1, Kcnk6, Colq, Inpp4b, Bpnt2, Brms1l, Gtf2ird2, Hnrnpa3, Copg1, Eaf1, Xpc, Fam241b, Tnfrsf17, Nln, Zhx3, Dusp4, Coa4, Plaat3, Trim69,
Gdpd3, Coq7, Galnt13, Ankzf1, Srpk2, Lgals6, Tnfrsf14, Kcnma1, Nlgn2, Poglut3, Stmn3, Smagp, Srfbp1

Study: GSE30933
